Organism: Mus musculus
Source: Enrichr library RNAseq Automatic GEO Signatures Mouse
Set type: genes differentially expressed between conditions of a GEO RNA-seq study

Up-regulated or higher (250):
Slc25a30, Trim12c, Gab2, Fblim1, Ccn4, Fchsd1, H2-T10, Fndc3a, Ifi204, Sema4f, Nlrc5, Sult4a1, Col12a1, Mndal, Nrp2, Gbp9, Rhoq, Fn1, Angptl2, Tnc, Sort1, Tap2, Tenm3, Or2y7, Slc25a37,
Ldlrad4, Vat1, Creb3l1, B2m, Mmp7, Gpc1, Fam174b, Afap1, Gm8181, Gc, Rgs4, Igf2r, Gm29609, Garre1, Glrx, Ndst1, Trim12a, Vamp5, Smox, Nkain2, Vasn, Synj2, Sp140, Ptprj, Scn1b,
Pcdhgc3, Ctla2b, Ntng2, Rnf19b, Ifit2, Col27a1, Arvcf, Mapkapk3, Cdh6, Mims2, Lgals3bp, Mbnl2, Virma, Plpp3, Kcnab2, Col16a1, Nfib, Spaca6, Dnajb5, Rnf157, Fgfr2, Parp14, Rsu1, Rora, Hexb,
Gvin1, Muc20, Azin2, Ctla2a, Cdk14, Cp, Gvin-ps2, Cep85, Slc27a1, Mpeg1, Micall2, Mpdz, Txndc16, Il13ra2, Igf1, Cd44, Ltbp1, Jak1, Ifi203, Ifi205, S100pbp, Scara3, Mtus2, Zbtb38, Pde8a,
Acod1, Aldoc, Col4a2, Il17rd, Vcl, Nuak1, Hspg2, App, Cstpp1, Serinc3, Rasl12, AC149090.1, Dennd2b, Tns1, H2-Q4, Gvin5, Vwa5a, Gramd1a, Pcdh9, Gm8113, Snx30, Plekho2, H2-K1, Slco3a1, Manea,
Gvin-ps5, Nfkbie, Lamp2, Ahdc1, Adamts4, Dpy19l4, Ago1, Casp4, Ptpn13, Fbln2, Anxa6, Taok3, Ski, Kif1b, Pros1, Eya4, H6pd, Dtx3l, Cdh2, Bicc1, Atp8b2, Kif1a, Heg1, Serpina3n, Rigi,
Irf9, Havcr2, Pik3cd, Setd7, Aebp1, Tgs1, Arrdc4, Stat3, Pip5k1c, Lrriq1, Ifi47, Gbp6, Rnf38, Cyp4v3, Ece1, Gvin2, Hook3, Sh3bp2, Gpc4, Bst2, Inhba, Emb, Asap3, Nav2, Casp12,
Tnfrsf1b, Nucb2, H2-D1, Tap1, Wdfy3, Tut7, Zeb2, Entpd4, Plekha2, Oas2, Psmb9, Nxpe4, Gcnt2, Lcn2, Parp3, Parp8, LHFP, Ripk2, Steap4, Efhd2, Lnpep, Nes, Slc29a3, Ltbp2, Gng11,
Tceanc2, Gvin-ps3, Lxn, Gxylt2, Hhip, Leng8, Pls3, Nphp4, Scn5a, Samd9l, Cpq, Bbln, Stat2, Oas1a, Tnfaip2, Chd7, Pcdhb16, Tlx3, Gvin-ps4, Lacc1, Gm12960, Pik3ip1, Npc1, Efhb, Serpini1,
Rab11fip5, Rlf, Itm2c, Trp53i11, Cpne3, Ttc39b, Tgfbr1, Il1r1, Oas1g, Lgr6, Pcdhb5, Ifi27, Fstl1, Spns2, Map4k3, Ankrd12, Sh3bgrl3, Tnnt2, Gm28438, Pnisr, Plcb4, Parp4, Ppp1r12b, Pkd2, Serpinb9c

Down-regulated or lower (250):
A1cf, Acp5, Adsl, Akr1c12, Akr1c19, Ank, Anks4b, Apoc2, Apoe, Apol7a, Arhgap18, Arhgap28, Arhgap45, Arl4a, Asns, Atf3, Atf5, Atoh8, Atp6-ps, BC025446, Bcat1, Bco1, Bmp4, Bmp7, Bop1,
Brix1, Ca12, Calml4, Card14, Cbln3, Ccdc80, Ccnb1, Cdc42ep5, Cdhr5, Cdx2, Cebpa, Chn2, Cidec, Clic5, Clic6, Cntnap5a, Cobl, Col11a1, Cpm, Cpne4, Cracdl, Crct1, Crip1, Csrnp1, Cxcl2,
Cxcl3, Cyc1, Cyp2c65, Cyp2s1, Dapk2, Dcaf13, Ddc, Dhh, Disp2, Dlk2, Dnajc21, Dscaml1, Dusp1, Dusp14, Ebag9, Eef1d, Egr1, Eif3d, Eif3l, En2, Epb41l1, Esam, Esrp2, Exph5, Fer1l6,
Fgf1, Fgf15, Fgf18, Fgfbp1, Fosl1, Foxa3, Frat2, Frmd4b, Fzd7, Garin4, Gata5, Gata6, Gcnt1, Gcnt3, Gimd1, Gipc2, Gldc, Gm6969, Gpd1l, Grb10, Grhl1, Gsdmd, Gstm2, Hells, Hes1,
Hnf1a, Hnf4a, Hpx, Hs3st3b1, Hspa1a, Hspa1b, Id2, Id4, Igfbp2, Il22ra1, Il24, Irf6, Itga7, Itgb4, Itgb6, Jun, Kcnk1, Klf5, Klhdc4, Krt15, Krt19, Krt7, Krt79, L3mbtl2, Layn,
Lect2, Lefty1, Lgals2, Lmo7, Lratd2, Mafb, Mal2, Mall, Map3k5, Map6, Marcksl1-ps4, Mchr1, Mcu, Mep1a, Misp3, Mpzl2, Mrpl13, Mtbp, Mthfd1, Mthfd1l, Mthfd2, Mtss1, Myg1, Myo15b, Ndrg1,
Ndufa12, Nfkbia, Nid2, Nkx2-9, Nolc1, Nop56, Nrn1, Ocln, Pacsin2, Palm3, Papss2, Pcolce, Pcsk6, Pdx1, Pglyrp1, Phf5a, Phgdh, Phlda2, Pik3c2g, Pim3, Pkhd1l1, Plac8, Rbp4, Pop1, Ppp1r15a,
Prkab1, Prss35, Psat1, Ptger3, Ptges, Ptpn6, Ptprb, Lars1, Ptpru, Rab11fip4, Rab39b, Rab3b, Ralgps2, Rassf6, Reep6, Rhpn2, Zfp36, Rpf2, Rpl8, Rpp25, S100a6, S100a7a, Sack1g, Scd1, Sec16b,
Sema4a, Sema4g, Serpinf2, Sgpp1, Sh2d4a, Shmt2, Slc16a6, Slc25a10, Slc26a2, Slc38a2, Slc44a3, Slc7a5, Snu13, Spire2, Sptssb, Sqle, Stard10, Steap1, Stra6, Tars1, Tbc1d31, Tbx3, Tcea3, Tcim, Thop1,
Thpo, Tigit, Timeless, Tm6sf2, Tmem184a, Tmem82, Tmigd1, Tmprss2, Tnfrsf21, Tonsl, Trib1, Trib3, Trim71, Trpm6, Ttc7b, Ttr, Tubb4a, Txn2, Ugdh, Vsig1, Xpot, Xrcc6, Zfp536, Zfp7, Zfp706

Gene list: Expanded Liver Parenchymal Non-Parenchymal GSE135951 1
Study: GSE135951
